Organism: Homo sapiens
Source: Harmonizome dataset Tahoe Therapeutics Tahoe 100M Perturbation Atlas
Set type: drug perturbation
Association: gene-drug perturbation associations by differential expression of gene following drug perturbation
Measurement: gene expression by RNA-seq

Increased expression (100):
- TGFBI (transforming growth factor beta induced)
- TRIO (trio Rho guanine nucleotide exchange factor)
- ATP13A3 (ATPase 13A3)
- EEF1G (eukaryotic translation elongation factor 1 gamma)
- MT2A (metallothionein 2A)
- TM4SF1 (transmembrane 4 L six family member 1)
- FTH1 (ferritin heavy chain 1)
- FNDC3B (fibronectin type III domain containing 3B)
- ACTG1 (actin gamma 1)
- KCNMA1 (potassium calcium-activated channel subfamily M alpha 1)
- CADM1 (cell adhesion molecule 1)
- PABPC1 (poly(A) binding protein cytoplasmic 1)
- EEF2 (eukaryotic translation elongation factor 2)
- FN1 (fibronectin 1)
- LOXL2 (lysyl oxidase like 2)
- RPS6 (ribosomal protein S6)
- CCNL1 (cyclin L1)
- SLC39A14 (solute carrier family 39 member 14)
- RASA2 (RAS p21 protein activator 2)
- NAMPT (nicotinamide phosphoribosyltransferase)
- FLNA (filamin A)
- RPL35A (ribosomal protein L35a)
- LOX (lysyl oxidase)
- COL6A3 (collagen type VI alpha 3 chain)
- RPL11 (ribosomal protein L11)
- NAV2 (neuron navigator 2)
- RPS19 (ribosomal protein S19)
- KMT2E (lysine methyltransferase 2E (inactive))
- RPL17-C18orf32 (RPL17-C18orf32 readthrough)
- BHLHE40 (basic helix-loop-helix family member e40)
- TNFRSF10B (TNF receptor superfamily member 10b)
- FXR1 (FMR1 autosomal homolog 1)
- NFKBIZ (NFKB inhibitor zeta)
- UGCG (UDP-glucose ceramide glucosyltransferase)
- GANAB (glucosidase II alpha subunit)
- RPL9 (ribosomal protein L9)
- PGK1 (phosphoglycerate kinase 1)
- SMAD3 (SMAD family member 3)
- MTSS1 (MTSS I-BAR domain containing 1)
- RPS21 (ribosomal protein S21)
- TSC22D2 (TSC22 domain family member 2)
- TMEM165 (transmembrane protein 165)
- COL6A2 (collagen type VI alpha 2 chain)
- SERPINE2 (serpin family E member 2)
- RERE (arginine-glutamic acid dipeptide repeats)
- PTK2 (protein tyrosine kinase 2)
- KHDRBS1 (KH RNA binding domain containing, signal transduction associated 1)
- CAVIN1 (caveolae associated protein 1)
- EGFR (epidermal growth factor receptor)
- HMGA1 (high mobility group AT-hook 1)
- ZNF292 (zinc finger protein 292)
- RPS13 (ribosomal protein S13)
- ALCAM (activated leukocyte cell adhesion molecule)
- ADM (adrenomedullin)
- RPL36 (ribosomal protein L36)
- RPL37 (ribosomal protein L37)
- RPL27 (ribosomal protein L27)
- RPS2 (ribosomal protein S2)
- ANTXR2 (ANTXR cell adhesion molecule 2)
- TRAM1 (translocation associated membrane protein 1)
- GNAS (GNAS complex locus)
- WASF2 (WASP family member 2)
- WSB1 (WD repeat and SOCS box containing 1)
- FOXJ3 (forkhead box J3)
- TENT4A (terminal nucleotidyltransferase 4A)
- PKM (pyruvate kinase M1/2)
- HIPK2 (homeodomain interacting protein kinase 2)
- NACA (nascent polypeptide associated complex subunit alpha)
- ICAM1 (intercellular adhesion molecule 1)
- ERO1A (endoplasmic reticulum oxidoreductase 1 alpha)
- FKBP10 (FKBP prolyl isomerase 10)
- ANKRD11 (ankyrin repeat domain 11)
- EIF4G2 (eukaryotic translation initiation factor 4 gamma 2)
- SLC6A6 (solute carrier family 6 member 6)
- PRELID2 (PRELI domain containing 2)
- FGFR1 (fibroblast growth factor receptor 1)
- RBPJ (recombination signal binding protein for immunoglobulin kappa J region)
- PDIA3 (protein disulfide isomerase family A member 3)
- RPL13A (ribosomal protein L13a)
- HMGA2 (high mobility group AT-hook 2)
- TMEM158 (transmembrane protein 158)
- ITPR3 (inositol 1,4,5-trisphosphate receptor type 3)
- ANXA5 (annexin A5)
- CYB5R3 (cytochrome b5 reductase 3)
- PLOD1 (procollagen-lysine,2-oxoglutarate 5-dioxygenase 1)
- LMAN1 (lectin, mannose binding 1)
- RYK (receptor like tyrosine kinase)
- CCDC88A (coiled-coil and HOOK domain protein 88A)
- LENG8 (leukocyte receptor cluster member 8)
- SF3B1 (splicing factor 3b subunit 1)
- POLDIP3 (DNA polymerase delta interacting protein 3)
- CAMTA1 (calmodulin binding transcription activator 1)
- ARHGAP29 (Rho GTPase activating protein 29)
- LPP (LIM domain containing preferred translocation partner in lipoma)
- ZFAND3 (zinc finger AN1-type containing 3)
- TRA2B (transformer 2 beta homolog)
- SPOCK1 (SPARC (osteonectin), cwcv and kazal like domains proteoglycan 1)
- HIF1A (hypoxia inducible factor 1 subunit alpha)
- SFTPA2 (surfactant protein A2)
- FOSL1 (FOS like 1, AP-1 transcription factor subunit)

Decreased expression (100):
VIM, TMSB10, HSPA5, IGFBP3, UBC, COL1A1, HSP90AB1, PLOD2, PTMA, NDRG1, ENO1, FTL, HSP90B1, AHNAK, SPARC, CD44, CANX, PARP14, PSD3, FBN1, TPM4, COL1A2, ASPH, NPM1, IER3,
CALU, YBX1, COL3A1, TIMP3, VCAN, JUN, CALR, BNIP3L, IGFBP7, ATP2B4, ITGB1, PDIA6, INHBA, CLIC4, COL4A1, UBR5, TIMP1, GBE1, IQGAP1, CALM1, MAP1B, SERINC3, CALM2, EIF4A1, RIGI,
WWTR1, ARL6IP1, RRBP1, SPDYA, RPS27A, SAMD9, CTNNA1, ZBTB20, DPYSL2, SP100, RPS3, EEF1D, GNAI3, LAMC1, PDIA4, PNRC1, CXCL8, S100A10, VMP1, GOLGB1, ZC3HAV1, SF3B2, MBNL1, MAP4, SEC31A,
LIMS1, RSRC1, LRRFIP1, NKAIN3, KDM3A, POLR3D, EDIL3, RPS5, TPM3, ASH1L, TAX1BP1, P4HA1, TOP1, SH3KBP1, VCL, TBC1D22A, NIPBL, ARF4, KPNB1, ATXN1, HDAC9, PPP1R15A, IFI6, EIF2AK2, RPS12

Set: Glycyrrhizic acid_HS-578T
Glycyrrhizic acid perturbation in HS-578T cell line (Tahoe Therapeutics)
